Gene set: K562 VANDETANIB 100NM 24H
Species: Homo sapiens
Database: Enrichr library Sciplex Drug Perturbation Signatures 2025
Set type: genes differentially expressed after treatment with a drug or compound
Resource: https://jaspar.elixir.no/

Up-regulated or higher (498):
AAK1, ABCC4, ABHD2, ABI1, ABO, ACAP2, ACSM3, ACTL6A, ACVR1, AGAP1, AGO4, AGPAT5, AKAP10, AKAP9, AMBRA1, ANAPC16, ANKRD17, ANKRD27, ANKS3, AP2S1, APPBP2, ARFGEF2, ARHGAP11B, ARHGAP24, ARHGAP35,
ARHGAP5, ARHGEF12, ARID3A, ARL6IP5, ATE1, ATM, ATP11B, ATP2A3, ATP6V0A1, ATXN2, ATXN7L1, AURKAIP1, BABAM2, BAZ1A, BBX, BCAP29, BCAS3, BCL6, BIRC6, BLOC1S6, BLZF1, BPTF, BRD10, BRD3, BRIP1,
BRWD1, BRWD3, BSDC1, BSG, BTBD9, BUB1, CALR, CALU, CARNMT1, CCNT2, CCNY, CDC27, CDCP1, CDK6, CELSR2, CENPK, CEP170, CEP192, CEP350, CERT1, CFAP70, CFDP1, CFH, CHCHD3, CHD1,
CHD6, CHSY1, CKAP5, CLASRP, CLTC, CMC4, COG4, COG5, COIL, COLGALT1, CREB3L2, CREB5, CREG1, CTSD, CTTN, CXXC5, DCAF10, DCAF7, DDX6, DENND4A, DENND5A, DLG1, DMD, DMTF1, DMXL1,
DMXL2, DNAH14, DNAJC16, DNASE1, DNM2, DOCK2, DYNC1H1, DYNC2I1, DYRK1A, EDEM3, EEF2, EFL1, EIF3A, EIF3I, EIF4B, EIF4G2, ELF2, EMP2, ENOX2, ENSA, EPB41, EPS15, ERC2, ESCO1, ESYT1,
ESYT2, ETFA, EVL, EXOC6B, F8, FAM13B, FAM178B, FAM222B, FASN, FAU, FBXL20, FBXO42, FBXW8, FHIT, FKBP5, FLNB, FLNC, FNBP1, FNBP4, FNDC3B, FRYL, FTL, FTO, FXR1, G3BP2,
GABPB1, GALNT15, GALNT5, GARRE1, GBE1, GFOD2, GK5, GLCCI1, GLO1, GMEB1, GNAI3, GNAQ, GNB1, GNGT1, GOLGA2, GPBP1L1, GRB2, GTF2E2, HACD3, HADHA, HBE1, HBG1, HBS1L, HDLBP, HECTD4,
HERC1, HEXB, HIPK1, HMG20A, HNRNPLL, HOMER2, HOOK3, HSPA5, HSPG2, IARS1, IBTK, IGF1R, IKBIP, IKBKB, IKZF1, INO80, INPP5B, INTS11, INTS2, INTS6, IQCB1, IREB2, JAK2, JARID2, JMJD1C,
KARS1, KCMF1, KCNMB3, KCNQ5, KDM3B, KDM4B, KDM5B, KHDC4, KIAA1958, KIF4A, KIF5B, KMT2C, KPNA6, KRT19, KSR1, LAPTM4B, LCMT1, LCOR, LDHD, LETMD1, LONP1, LRCH3, LYPLA1, MAGI3, MAP1B,
MAP3K1, MAP4, MAP4K4, MARCHF8, MARF1, MARK3, MAX, MBNL1, MBTD1, MED13L, MED15, MFGE8, MFSD12, MFSD2B, MIER1, MKI67, MKLN1, MLXIP, MLXIPL, MOSMO, MRPL13, MRTFB, MSI2, MTDH, MTHFD1L,
MTHFR, MUSK, MYADM, MYCBP2, MYO18B, NCAM2, NCAPD2, NCOA1, NCOR2, NEBL, NEK7, NEMF, NFAT5, NGLY1, NIPBL, NONO, NOSTRIN, NPEPPS, NPLOC4, NQO2, NRCAM, NSD2, NSD3, NUCKS1, NUDCD3,
NUDT4, NUP214, NUP62, ODF2, OGA, ORAI2, P2RX1, P4HB, PABPC1, PACS1, PAN3, PAPOLA, PARD3B, PCGF5, PCMT1, PCNT, PCSK6, PCYOX1, PDE3B, PDIA3, PDIA4, PDS5A, PGPEP1, PHF21A, PHKB,
PHTF2, PIAS1, PIEZO1, PIGU, PIP5K1B, PITPNA, PKN2, PKP4, PLEKHA6, PLIN3, PMM2, PNPLA8, POFUT4, POM121, POU2F1, PPFIA1, PPP1R10, PPP1R9B, PRDX5, PRKN, PRKRIP1, PRKX, PRP4K, PRR11, PRRC2B,
PSMA4, PSMD5, PTTG1IP, RAB10, RAB3GAP2, RABL6, RAD51B, RAPGEF2, RARS2, RB1CC1, RBM26, RBM28, RBM33, RBPJ, RCOR1, RCSD1, RFX7, RHOBTB3, RIOK3, RNF130, RNF215, RNF216, RNMT, RPL12, RPL13A,
RPL14, RPL15, RPL18, RPL3, RPL35, RPL37A, RPL4, RPL7, RPL7A, RPLP1, RPN2, RPS11, RPS12, RPS2, RPS24, RPS3, RPS3A, RPS5, RPS6KB1, RPS6KC1, RPS8, RPS9, RPSA, RPTOR, RSF1,
RSL1D1, RTF2, RTN3, RUNX1, RYBP, SAMD4B, SAMD8, SAR1A, SCAMP2, SCD, SEC24B, SEC31A, SEC62, SEPTIN6, SERPINB6, SFTPA2, SH3BP5, SKP1, SLC25A16, SLC25A37, SLC27A4, SLC2A1, SLC38A1, SLC7A11, SMC3,
SMC4, SMCHD1, SMG5, SMIM44, SNRNP70, SNRPB, SNX9, SPG7, SPPL3, SRRM2, SSR1, ST3GAL2, ST8SIA6, STAG2, STAT5B, STRN3, STX8, SULF2, SUMO2, SYCP2L, SYNRG, TANK, TAOK3, TAX1BP1, TBC1D14,
TCERG1, TCF3, TET1, TFDP2, TFF1, TFPI, TMBIM6, TMED3, TMEM131, TMEM135, TMEM161A, TMOD1, TNFRSF10B, TNKS2, TNPO1, TNRC6B, TOP1, TOP6BL, TPT1, TRANK1, TRIM24, TRIM33, TRIM37, TRIP12, TRNAU1AP,
TRPS1, TSG101, TTC17, TTC3, TTF2, TXNDC11, TXNIP, U2SURP, UBA6, UBB, UBE2D2, UBE2D3, UBTF, UGGT2, UPF1, UPF2, URI1, USP54, UTRN, UXS1, VDAC2, VEGFA, VPS13B, VPS72, WDFY3,
WDHD1, WDR33, WDR36, WDR59, WDR70, WDR82, WNT5B, XPO1, XPO6, XPOT, XRCC2, XRN1, YIF1B, YWHAE, ZC3H18, ZFAND3, ZFAND6, ZFP36L1, ZHX1, ZNF106, ZNF282, ZNF638, ZNF91

Down-regulated or lower (499):
ABCF1, ABHD3, ACOT7, ACTN4, ADAMTS3, ADARB1, ADGRL1, ADIPOR2, AFDN, AFF4, AFG2A, AGO3, AGPAT3, AHDC1, AIG1, AK1, AK3, AKAP11, AKIRIN1, ALDH1A2, ANAPC1, ANKRD13D, ANLN, ANO10, ANTXR2,
AP2A1, AP2M1, APBA2, ARB2A, ARHGAP17, ARHGAP18, ARHGAP21, ARHGAP6, ARID1A, ARID1B, ARID2, ARL15, ARMH3, ASF1B, ASH2L, ASPM, ATAD2, ATF7IP2, ATG10, ATP13A3, ATP5F1C, ATP6V1A, ATP6V1F, ATRX, B2M,
BAZ2B, BCL2L1, BCOR, BCR, BHLHE40, BMP2K, BRAF, CAB39, CALN1, CAPN7, CAPNS1, CARD11, CASS4, CAVIN1, CBL, CBX5, CCNI, CD44, CD46, CDC45, CDC7, CDCA2, CDK11B, CDK17, CDKAL1,
CENPP, CEP290, CEP85, CERS6, CHD4, CHD7, CIAO1, CLASP1, CLCN6, CLIC1, CLIP2, CLOCK, CLPTM1, CMBL, CMIP, CNKSR3, CNOT1, CNOT4, CNTNAP2, COASY, CORO1C, COX5A, CPED1, CPSF6, CR1L,
CRADD, CRPPA, CSNK2A2, CTCFL, CUL1, CUL2, CWC22, CYB5B, CYTH3, DCAF5, DCAKD, DCUN1D4, DDX17, DEAF1, DECR1, DENND1A, DEPDC1B, DHX15, DIAPH1, DIAPH3, DIP2B, DIS3L2, DLGAP3, DNA2, DNAJB12,
DNM1L, DOCK8, DPF2, DSG2, DST, EFTUD2, EGFL7, EHMT1, EIF2B3, EIF3E, EIF3J, EIF3M, EIF5B, ELOVL5, ELOVL6, EML4, ERCC1, ERCC8, ERI1, ESRRB, ETF1, ETV6, EXPH5, EXT1, FADS2,
FAF1, FANCC, FANCD2, FANCI, FANCL, FAR1, FBXW7, FDFT1, FDPS, FKBP11, FKBP15, FLNA, FLOT2, FNDC3A, FOSL1, G3BP1, GAB2, GART, GATAD2B, GFOD1, GLB1, GLS2, GLYR1, GMPR, GNAS,
GOLT1A, GON4L, GPBP1, GPC5, GSE1, GTF3C2, GYPE, HAT1, HDAC7, HMGCS1, HNRNPF, HNRNPU, HOMER1, HPCAL1, HSP90AA1, HSP90B1, HSPA4, IFT172, IGF2BP1, IMMP2L, INSIG1, IPO7, IPO9, IQGAP1, ITGA5,
JADE1, KANSL1, KAT6A, KCTD20, KDM2A, KHSRP, KIAA0232, KIAA0319L, KIF2C, KLHDC10, KNTC1, KRI1, KRT18, L2HGDH, LARP1, LETM1, LIMK1, LNPK, LNX1, LRIF1, LRP12, LRP8, LRRC8B, LUZP1, LYN,
MACF1, MAD1L1, MAML2, MAP3K14, MAPK1, MARCHF3, MAST2, MBD5, MCEE, MCM5, MCM9, MDN1, MEF2C, MEIS2, MFSD11, MIB1, MICU2, MINDY2, MMS22L, MOB3B, MRPS21, MRTO4, MSH2, MSN, MTMR9,
MTREX, MVD, MYBBP1A, MYO16, MYO18A, MYO1D, MYSM1, NALF1, NAP1L1, NAP1L4, NCALD, NCKAP1, NCKAP1L, NCOA2, NCOA4, NCR3LG1, NDC80, NDFIP1, NEDD4, NEK1, NEMP1, NFATC3, NFE2L2, NFX1, NIPSNAP2,
NLK, NLRP1, NMT1, NMU, NOC2L, NOL4L, NOL7, NOLC1, NOP58, NR1H2, NSD1, NT5C3A, NUDC, NUMA1, NUP107, NUP153, NUP155, NUP160, NUP210, NUP54, OGDH, OLA1, OSBPL3, OXSR1, P4HA1,
PANK2, PCDH9, PCNX1, PDE4D, PDE4DIP, PDE8A, PDSS2, PHACTR4, PHC3, PHGDH, PICALM, PIK3CB, PKM, PLCL1, PMPCA, POGZ, POLA1, POLH, POM121C, POTEF, PPIL2, PPIP5K2, PPM1E, PPP1CA, PPP2R3C,
PPP4R3B, PPP6R2, PREPL, PRKCA, PRKCB, PRKCSH, PROC, PRPF3, PSMD2, PSMG2, PTPN4, PTPN7, PTPRA, PTPRR, PXDN, RAB11FIP1, RABEPK, RABGAP1L, RAD9A, RAI1, RAI14, RALA, RALY, RAP1A, RAP1B,
RASSF3, RBBP4, RBL1, RBM4, RBMX, RC3H1, RELN, RERE, RESF1, RFX2, RHD, RHOH, RHOT1, RMND5B, RNASE3, RORA, RPLP2, RPRD1A, RPS16, RPS19, RPS6, RPS6KA5, RRM1, RUFY2, RUSC2,
RYR1, SACK1A, SAFB, SAMSN1, SATB2, SCAF4, SCAI, SCARB1, SCFD2, SCG3, SCN9A, SEH1L, SELENOF, SEPTIN9, SERBP1, SETD5, SFI1, SFMBT2, SGTA, SH2B3, SIK3, SIPA1L1, SKA3, SLC19A1, SLC20A2,
SLC25A21, SLC27A5, SLC29A2, SLC45A4, SLC9A1, SMAD3, SMAD5, SMAGP, SMARCC1, SMC5, SMG6, SMYD3, SND1, SNX25, SOAT2, SOS1, SPECC1, SPRED2, SPTBN1, SREBF2, SRMS, SRSF3, SSH2, ST6GAL1, STAU1,
STON2, STRBP, SUCLG2, SUCO, SUPT6H, SUSD1, SYNCRIP, TAOK1, TBC1D23, TBC1D4, TEC, TERF2, TGFB1, TIMP1, TK1, TM2D1, TM9SF2, TMEM245, TNIK, TNKS, TNPO2, TNPO3, TNRC6A, TPI1, TPST2,
TRAPPC9, TRPC1, TSC22D2, TSPAN5, TTC28, TTC7B, TTI1, TUBGCP4, TUSC3, UBE2K, UBE2L3, UBE2R2, UBE3C, UBR2, UGGT1, UPF3B, USP15, USP32, USP33, VAPA, VCL, VIM, VMP1, VPS45, WAC,
WDFY2, WDR26, WNK1, WRN, WWC2, XRCC4, XRCC6, YARS1, YES1, YTHDF2, YTHDF3, YY1AP1, ZC3H12C, ZC3H7B, ZC3HAV1, ZEB2, ZFP36L2, ZNF146, ZNF518A, ZNF652, ZNF655, ZRANB3, ZYX, ZZEF1
